Organism: Homo sapiens
Source: Enrichr library LINCS L1000 Chem Pert
Set type: genes differentially expressed after treatment with a drug or compound
Resource: https://clue.io/

Up-regulated or higher (45):
- VCAM1 (vascular cell adhesion molecule 1)
- CAPG (capping actin protein, gelsolin like)
- OSBPL1A (oxysterol binding protein like 1A)
- SEZ6L2 (seizure related 6 homolog like 2)
- PAN2 (poly(A) specific ribonuclease subunit PAN2)
- CITED2 (Cbp/p300 interacting transactivator with ED-rich tail 2)
- TRAPPC6A (trafficking protein particle complex subunit 6A)
- IGBP1 (immunoglobulin binding protein 1)
- CLDN10 (claudin 10)
- BEX3 (brain expressed X-linked 3)
- TBC1D4 (TBC1 domain family member 4)
- ARHGEF10 (Rho guanine nucleotide exchange factor 10)
- RPS4Y1 (ribosomal protein S4 Y-linked 1)
- ROGDI (rogdi atypical leucine zipper)
- RAMP1 (receptor activity modifying protein 1)
- RASGRP1 (RAS guanyl releasing protein 1)
- RGS5 (regulator of G protein signaling 5)
- PLBD1 (phospholipase B domain containing 1)
- SELENOP (selenoprotein P)
- HPGD (15-hydroxyprostaglandin dehydrogenase)
- CD200 (CD200 molecule)
- SLC2A10 (solute carrier family 2 member 10)
- TCN1 (transcobalamin 1)
- TMEM176B (transmembrane protein 176B)
- EDN1 (endothelin 1)
- NEBL (nebulette)
- DUSP6 (dual specificity phosphatase 6)
- NPDC1 (neural proliferation, differentiation and control 1)
- SEMA4C (semaphorin 4C)
- EFNA1 (ephrin A1)
- HNMT (histamine N-methyltransferase)
- SPRY1 (sprouty RTK signaling antagonist 1)
- C14orf132 (chromosome 14 open reading frame 132)
- IRS2 (insulin receptor substrate 2)
- HEBP1 (heme binding protein 1)
- C1orf115 (chromosome 1 open reading frame 115)
- TIAM1 (TIAM Rac1 associated GEF 1)
- LOXL1 (lysyl oxidase like 1)
- ENPP2 (ectonucleotide pyrophosphatase/phosphodiesterase 2)
- ECHDC2 (enoyl-CoA hydratase domain containing 2)
- SAMD4A (sterile alpha motif domain containing 4A)
- ZNF217 (zinc finger protein 217)
- QPCT (glutaminyl-peptide cyclotransferase)
- SPRY2 (sprouty RTK signaling antagonist 2)
- RTN1 (reticulon 1)

Down-regulated or lower (28):
- ADM (adrenomedullin)
- ADRB2 (adrenoceptor beta 2)
- ATP1B3 (ATPase Na+/K+ transporting subunit beta 3)
- AUTS2 (activator of transcription and developmental regulator AUTS2)
- CHEK1 (checkpoint kinase 1)
- CHEK2 (checkpoint kinase 2)
- CRISPLD2 (cysteine rich secretory protein LCCL domain containing 2)
- DIRAS3 (DIRAS family GTPase 3)
- G0S2 (G0/G1 switch 2)
- GAL (galanin and GMAP prepropeptide)
- GLIPR1 (GLI pathogenesis related 1)
- GPX3 (glutathione peroxidase 3)
- IGFBP5 (insulin like growth factor binding protein 5)
- MALL (mal, T cell differentiation protein like)
- MEIS2 (Meis homeobox 2)
- MLLT11 (MLLT11 transcription factor 7 cofactor)
- MYLK (myosin light chain kinase)
- NIBAN1 (niban apoptosis regulator 1)
- NTRK2 (neurotrophic receptor tyrosine kinase 2)
- PEG3 (paternally expressed 3)
- RBM34 (RNA binding motif protein 34)
- SCRG1 (stimulator of chondrogenesis 1)
- SGCB (sarcoglycan beta)
- SLC5A6 (solute carrier family 5 member 6)
- SRM (spermidine synthase)
- TNC (tenascin C)
- UAP1 (UDP-N-acetylglucosamine pyrophosphorylase 1)
- UBE2C (ubiquitin conjugating enzyme E2 C)

Set: LJP005 HT29 24H-buparlisib-1.11
